flunarizine-2381
Homo sapiens, Harmonizome dataset CMAP Signatures of Differentially Expressed Genes for Small Molecules

Set type: small molecule perturbation
Association: gene-small molecule associations by differential expression of gene following small molecule perturbation
Measurement: gene expression by microarray

Increased expression (98):
- ADGRD2 (adhesion G protein-coupled receptor D2)
- ADORA1 (adenosine A1 receptor)
- ALDH3B1 (aldehyde dehydrogenase 3 family member B1)
- AMN (amnion associated transmembrane protein)
- ANXA2P3 (annexin A2 pseudogene 3)
- APOM (apolipoprotein M)
- APP (amyloid beta precursor protein)
- ATP9A (ATPase phospholipid transporting 9A)
- AURKA (aurora kinase A)
- BMP8B (bone morphogenetic protein 8b)
- CCDC28B (coiled-coil domain containing 28B)
- CCL16 (C-C motif chemokine ligand 16)
- CCL23 (C-C motif chemokine ligand 23)
- CD79A (CD79a molecule)
- CLIP2 (CAP-Gly domain containing linker protein 2)
- CLPS (colipase)
- CNNM2 (cyclin and CBS domain divalent metal cation transport mediator 2)
- CNTN5 (contactin 5)
- COL15A1 (collagen type XV alpha 1 chain)
- CORO1B (coronin 1B)
- CRISP2 (cysteine rich secretory protein 2)
- CYP7B1 (cytochrome P450 family 7 subfamily B member 1)
- DCAF1 (DDB1 and CUL4 associated factor 1)
- DCT (dopachrome tautomerase)
- DDR1 (discoidin domain receptor tyrosine kinase 1)
- DMWD (DM1 locus, WD repeat containing)
- DRAM1 (DNA damage regulated autophagy modulator 1)
- DSC3 (desmocollin 3)
- FCGR2C (Fc gamma receptor IIc (gene/pseudogene))
- GABRR2 (gamma-aminobutyric acid type A receptor subunit rho2)
- GATM (glycine amidinotransferase)
- GYG2 (glycogenin 2)
- H2BC9 (H2B clustered histone 9)
- H3C8 (H3 clustered histone 8)
- HCFC1 (host cell factor C1)
- HNF1B (HNF1 homeobox B)
- HNMT (histamine N-methyltransferase)
- HOMER2 (homer scaffold protein 2)
- HOXD11 (homeobox D11)
- HPS1 (HPS1 biogenesis of lysosomal organelles complex 3 subunit 1)
- HS3ST1 (heparan sulfate-glucosamine 3-sulfotransferase 1)
- HTR2B (5-hydroxytryptamine receptor 2B)
- HYAL3 (hyaluronidase 3)
- ITPK1 (inositol-tetrakisphosphate 1-kinase)
- KAZN (kazrin, periplakin interacting protein)
- KMO (kynurenine 3-monooxygenase)
- KRT8P12 (keratin 8 pseudogene 12)
- LAMP1 (lysosome associated membrane protein 1)
- LARGE1 (LARGE xylosyl- and glucuronyltransferase 1)
- LRRC31 (leucine rich repeat containing 31)
- MAPK8 (mitogen-activated protein kinase 8)
- MED16 (mediator complex subunit 16)
- MNMIP1 (manchette microtubule inner protein 1)
- MNX1 (motor neuron and pancreas homeobox 1)
- MRPL41 (mitochondrial ribosomal protein L41)
- MYOF (myoferlin)
- NCKIPSD (NCK interacting protein with SH3 domain)
- NR6A1 (nuclear receptor subfamily 6 group A member 1)
- OLFML2A (olfactomedin like 2A)
- OR1D2 (olfactory receptor family 1 subfamily D member 2)
- PCCA (propionyl-CoA carboxylase subunit alpha)
- PDGFB (platelet derived growth factor subunit B)
- PER1 (period circadian regulator 1)
- PHC3 (polyhomeotic homolog 3)
- PHOX2A (paired like homeobox 2A)
- PIP (prolactin induced protein)
- PIPOX (pipecolic acid and sarcosine oxidase)
- PPARA (peroxisome proliferator activated receptor alpha)
- PPIL2 (peptidylprolyl isomerase like 2)
- PPP1R13B (protein phosphatase 1 regulatory subunit 13B)
- PPP1R3D (protein phosphatase 1 regulatory subunit 3D)
- PRKAG2 (protein kinase AMP-activated non-catalytic subunit gamma 2)
- PRLR (prolactin receptor)
- PRUNE2 (prune homolog 2 with BCH domain)
- PTAFR (platelet activating factor receptor)
- PTCRA (pre T cell antigen receptor alpha)
- RNASEL (ribonuclease L)
- RPS6KA6 (ribosomal protein S6 kinase A6)
- RYK (receptor like tyrosine kinase)
- SAFB (scaffold attachment factor B)
- SGK2 (serum/glucocorticoid regulated kinase 2)
- SIPA1L3 (signal induced proliferation associated 1 like 3)
- SP140 (SP140 nuclear body protein)
- SPTBN4 (spectrin beta, non-erythrocytic 4)
- SSBP2 (single stranded DNA binding protein 2)
- STAT2 (signal transducer and activator of transcription 2)
- TAAR3P (trace amine associated receptor 3, pseudogene)
- TAPBP (TAP binding protein)
- TCF3 (transcription factor 3)
- TNFSF9 (TNF superfamily member 9)
- TRAF3IP2 (TRAF3 interacting protein 2)
- TSC22D4 (TSC22 domain family member 4)
- TXK (TXK tyrosine kinase)
- USB1 (U6 snRNA biogenesis phosphodiesterase 1)
- WNT10B (Wnt family member 10B)
- WSCD1 (WSC domain sialate O sulfotransferase 1)
- ZFX (zinc finger protein X-linked)
- ZNF93 (zinc finger protein 93)

Decreased expression (97):
SCAMP4, GUSBP3, SLC44A1, LDAF1, DYM, PPT2, GIPC1, GRIP2, ZNF232, TMEM209, RPL23AP32, RAB33B, C17orf75, RPL23AP7, CA11, MICA, TRPV1, GEMIN8, MUL1, GIT1, STXBP1, DMTF1, SLC22A14, MGAM, SNAPC2,
CPNE1, ZNF324, CRISPLD2, KAT2B, APBB3, TMEM158, IRF7, PTDSS2, LRRC20, MINDY1, CDC37L1, PAQR6, MANEA, APH1B, BBOF1, KLK5, HP, MXD3, ANO10, LIG4, BAK1, MICAL3, ZNF665, ELMO3, MFSD11,
SFMBT1, NEDD4, PLS1, PRSS12, USP19, ATAD2B, FURIN, MAP6D1, CCDC85C, CXCR2, FAM114A1, RNF121, QTRT1, CLSPN, ATP8B2, TMUB2, LAX1, FAM222B, GNA12, FBXL14, MINAR1, PADI1, FOXN2, TRIM5, PRKG2,
FBRS, TYW2, GTF3C5, ZNF816, PGM3, DKK2, MTHFSD, PPP1R3C, PKN1, PGAP6, AOAH, CCDC71, HNRNPA3P1, FUT8, PLCB3, AKTIP, IL4R, NDUFAF7, MTA2, EEF1AKMT3, CSF1R, ZNF37BP
